Gene set: Changes Induced Unfolded Protein GSE129813 1
Species: Homo sapiens
Database: Enrichr library RNAseq Automatic GEO Signatures Human
Study: GSE129813
Set type: genes differentially expressed between conditions of a GEO RNA-seq study

Up-regulated or higher (250):
TM2D2, GEMIN8P4, KCNJ2, SIK1, PFKFB3, INAVA, IFNLR1, MOB1B, ANGPTL4, LYPD3, DNAJB4, ERRFI1, NOTCH1, HSPA1B, LRRK1, SLC22A23, UBC, SEMA7A, ZNF281, ZC3HAV1, RIPK4, FAM241B, ICOSLG, TAF4, LIPG,
CCDC32, SRXN1, NPLOC4, GLDC, NPIPB3, SEPTIN4, RNF44, HSP90AA1, YWHAG, ZSWIM4, FBXO3, ACTG1P20, POP1, PSMD11, CEMIP2, A2M, SLC2A3, SLC40A1, ADAM19, CLK1, SMURF2, ATP2B4, PPIF, LIPH, MAN2B1,
SLC20A1, MAP3K14, KLF6, KRT80, CCN2, PRKX, DNAJB1, SLC45A1, MAFG, CD59, HAS3, GABRP, CLDN4, MRNIP, SLC26A11, PLOD3, INSIG1, MEGF8, IL11, GPR132, SP8, RHOB, HSPA1L, PCDHGB7, OLFML2B,
C1orf116, LAMA3, F2RL1, CRLF1, ZFP36L2, CDSN, KCNE5, ITGA5, CLIP2, ULK1, SCGB3A2, ZBTB46, SENP3-EIF4A1, EIF3CL, PHTF1, IL1R1, EEIG1, NACAD, SFPQ, TIMP2, TNS4, SBNO1, BCAR3, RUNX1, CEP20,
FAM219A, COL4A1, NPIPB11, RP11-231C14.4, TRIB1, CH507-42P11.8, HSPA8, SKI, ITGB1, PANX2, MT-ND5, SH2B3, SMAD7, SLC12A7, SH3PXD2B, DUSP4, G0S2, LDLR, EFNB2, DGAT2, AMIGO2, FNBP1, VPS4B, RAB22A, LYN,
BCAM, PARD6B, SMTN, LPIN1, ITGB1P1, SERHL2, RP4-730K3.3, GGCX, ARHGAP31, IER5, GRN, PHRF1, DEDD2, CD44, BRF2, ADCY4, RTN4, JUN, UNKL, CHMP4BP1, TUBB2A, CTD-2521M24.13, GIMAP2, NAALAD2, AC017081.1,
LATS2, ADAMTS1, TMEM165, IDS, ZFP36L1, RBM12, SELENOW, FGFR3, B4GALNT1, RGL1, AHSA1, BTBD19, TNS1, HSP90AB1, PMEPA1, ZFP92, GPR137B, SERPINE1, WWTR1, BAG3, THBS1, RETREG3, ABHD4, DNAJA1, UBE4B,
CCN1, NKX1-2, TBPL2, AP000769.1, OLFM2, UBASH3B, TRAF5, BSDC1, ADM, SIRPA, PCGF3, NID1, GPR78, CLCF1, GOLM1, TRPV4, KDM2A, POFUT2, ELL, PLXNA1, DMRT3, RDH11, HSPA1A, MPZL3, TNFSF9,
SOX9, KRT8P37, ABTB2, DNAJB6, SLC26A10P, GBA1, SRC, DUSP10, PSG8, KIF3C, IRAK2, TM4SF1, CD40, PTPRE, SACK1A, CUL3, APMAP, TNFRSF10D, VPS37B, CELSR2, PROS1, CALB1, PLBD2, TGOLN2, MOB3C,
NLRP3, TTC1, HMOX1, RCSD1, BCORL1, FASTKD5, LUZP1, TGFA, RP11-15B24.5, HSPA2, SQSTM1, ATXN3, PSMD12, AC017081.3, MMP14, S100A14, OSR2, RAB3D, CDC42EP2, TGM2, C3, PRSS8, PRMT2IP, SAMD4B, HHLA1

Down-regulated or lower (250):
RP11-562I5.1, C9orf40, TMEM50B, H4C15, RP11-632K20.7, E2F1, TIPIN, HERPUD1, TMEM214, TMEM243, ZC3H6, H2BC11, B4GALT2, HSP90B1, MROH8, DNAJC27, PEX11B, SFXN2, ALDH6A1, FAM86B1, DERL2, UBE2C, MIS12, PSMG3, F8A3,
ZNF181, ETAA1, ZFP62, ZNF837, SLFN11, ZNF12, OSTC, CCNG2, FAM222A, FBXL6, FICD, MND1, RPL23AP24, MTFP1, QPCTL, NSUN3, TCEAL8, SERTAD3, PPP1R36, H2BC18, GMNN, SYVN1, H2AC20, AGFG2, PWWP2A,
LYSET, ZNF584, ZNF555, ARSG, CHAMP1, TRIM5, STEAP3, RMI1, TMEM125, CDK2AP2, ACP6, HILPDA, SDF2L1, POLI, GNL3, SRPK3, MPHOSPH9, SLC25A15, ZNF780A, DNAJB9, MANF, DDX59, APBB3, ZNF165, ISOC2,
TRABD, FGFBP3, ZBTB25, KLF10, LRRC45, KLHDC2, CHAC2, WEE1, CYB561, ZNF569, ORMDL1, PNRC1, DBF4, IVNS1ABP, UBE2T, GORASP2, CCNE2, SEC61A1, RNF138, MSH6, STARD5, H2AC6, EBAG9, AC074141.1, CETN3,
NXT1, PPIL1, PPCS, MAGOHB, ARL4A, OXSM, SLC25A28, PSMC3IP, ZNF70, SEC22A, CCNO, NEIL3, FANCF, GMPPB, HSD17B1, MSTO2P, MCEE, CCDC163, CTD-2514C3.1, BUD13, SHCBP1, PROB1, IMP3, EMC9, TEX30,
PIAS3, METTL18, ZNF527, TGDS, MOSPD2, FBXO16, CENPA, ZNF614, H2BP1, ALG10, ERCC5, ZIC1, DHRS11, TIGD2, TXNDC11, ARMCX2, FERRY3, CDC6, IFT70B, AKTIP, FKBP11, PRSS16, BEND3, IRF1, UNG,
TADA2A, MIF4GD, TCHP, HMSD, SPCS3, UQCC6, ZSCAN12P1, DORIP1, CPSF4, MAGEF1, SLC50A1, GZF1, FAM174B, COX6A1P2, LRR1, CIMAP1B, ZNF398, HYLS1, NFXL1, PDIA4, ZNF639, RBBP4, SEPSECS, DUSP16, ZFP30,
RP11-104G3.2, EIF2AK3, CATSPER2P1, GPATCH11, UFL1, C15orf61, MSTO1, ZBTB2, CCDC181, RDM1, PIGA, SLC25A29, LGALSL, PPIB, DDIT3, SLC2A10, RAB33B, UFSP1, BORA, WDR5B, EDEM2, ZNF79, RP11-27I1.4, FEN1, DERL3,
RAD1, MCM10, ARL17B, ZNF180, ZBTB5, RP11-234B24.6, MTMR4, ZBTB14, ZNF367, AC241585.1, EGR1, FBXO5, ZNF184, LPXN, THAP5, BET1, STIL, TRIM27, FAM76B, THAP9, ACY1, PARP2, TIMM9, CDC25A, REV1,
CRELD2, NOTO, CPT2, PALB2, ASTE1, TOE1, B9D1, PAGR1, PPM1K, RNF34, RFC5, CCDC116, TMEM106A, RABAC1, ESRP1, EED, LIPT2, SNX22, MRPL17, SDR39U1, PDIK1L, ZNF623, OSCAR, ZBTB8A, TOP3A
